Organism: Homo sapiens
Source: Harmonizome dataset LINCS L1000 CMAP CRISPR Knockout Consensus Signatures
Set type: gene perturbation
Association: gene-gene associations by differential expression of gene A following perturbation of gene B
Measurement: gene expression by L1000 assay

Increased expression (249):
SSBP2, DCN, SCGB2A1, LCN2, ADIRF, RRS1, CSTA, SERPINF1, NUPR1, PDGFRA, GREM1, GNG11, FST, ANPEP, NT5E, CTSK, KRT19, SH3BP4, CHI3L1, THBS2, UCHL1, ASPN, SLC25A14, SNAI2, GAS1,
TFPI2, HTRA1, TPSAB1, GPNMB, S100A9, EMP1, CFH, AEBP1, TPPP3, IPO13, FIS1, CEL, DEFB1, PDGFC, COX7A1, GAS6, MLF1, BEX4, TOB1, SST, ASS1, MFAP5, ADAMTS1, PEG3, EPHX1,
C2, EVI2A, ARMCX1, LRRC15, THBS1, TCL1A, CLEC11A, GADD45A, EMX2, GNAS, STK26, SGCE, RNASE1, CFB, IL1R1, PCOLCE, ASPH, SCGB1D2, TFRC, CYP1B1, CXCL12, ECM2, PLAAT3, MUC16, PPP1R3C,
G0S2, MMP1, IFI27, PEG10, CA12, NID2, HMGA1, CYP4B1, LPAR1, CP, TSPAN4, SYNE3, SPON2, DOK5, LAMP5, CTNND1, LOX, PPP1R14B, MIR22HG, AHNAK2, PTK2B, ASNS, MDK, ARHGAP29, S100A14,
COL16A1, CHAC1, PHYH, CAPN1, PDZRN3, CRIP2, PITX3, IL1B, NME5, PRKAR2B, ASRGL1, RARRES2, FTH1, ANXA4, WT1, FOXJ1, PFN2, CSRP2, MX1, KRT23, NPTX2, PCK1, COMP, TRPS1, FRZB,
PLEKHF2, MPC2, HNMT, HOXB2, CRISP3, CCN2, TAX1BP3, CDC20, SUGCT, PLAAT4, RGS4, OLFML3, GULP1, CTSD, GPER1, CLEC3B, EFHC2, IFIT1, VEGFC, STC2, GBE1, SIX1, ACAT1, RHOD, LXN,
RCAN3, TMPRSS4, H1-2, MECOM, RHOBTB1, FOLR1, CCL20, C3, S100A8, AKR1C2, C14orf132, PERP, BIK, PIK3CA, ZIC1, ARID4A, AK1, NAV3, IGFBP3, DEPTOR, PDCD10, TNFRSF12A, MB, PFDN4, CRABP2,
ADH1B, EYA2, STEAP1, CDH11, FABP5, ATP5MJ, DNALI1, DLK1, PECR, LUM, MMP9, TM7SF2, JCHAIN, ADGRL4, THY1, BAG2, TRIM8, MT1X, MXRA8, CCL19, SQOR, GPX1, CYBA, AMBP, IGLL1,
SELENBP1, CCN5, CA2, BTF3P11, CYFIP2, TXLNA, DACT1, TMEM231, SOCS5, PTGDS, SFRP4, SLC38A2, AKR1B1, ZC2HC1A, TWF1, TMEM14B, IFITM3, ID4, FOLR3, BAD, BLNK, IGFBP6, NINJ2, ATP6V1B1, EHF,
GRB7, PRKCI, CD52, NQO1, TGFBI, RGS3, GMFG, DYNLL1, SPON1, CAPZA2, MCUB, WTAP, DOCK4, VEGFB, PAPSS2, RGS1, CD9, ARHGAP22, PER2, FOXD1, DSP, SERPINA5, KRT7, PDGFRL

Decreased expression (250):
SIRT3, RAD23B, LRP4, PTCH1, NTRK2, CASP10, SRC, NES, DNAJA3, TFF1, HS2ST1, NLRP2, NDNF, SFTPB, SFTPA2, FOXE1, MYBPC1, ADGRE1, LMO3, PIP, MAP7, TLE4, DAPK1, CREB3L2, SFRP1,
PACSIN2, MMP7, LGALS13, CAVIN2, MMP12, NKX2-1, PDE3B, TNFSF10, ST3GAL5, GBP2, CRYBG1, TNFAIP2, CSGALNACT1, RBM34, TRIM14, AQP1, BMP4, DMD, ERAP2, MEX3D, EDNRB, RAB11FIP1, PTPRZ1, NAV2, KDM3A,
CDH3, TKTL1, GPM6B, CPD, ABCC1, IL32, MTUS1, ANXA3, OLFM1, ANO1, NFE2L3, MAP3K5, TUBB2B, FABP7, ATP8A1, DIO2, PIP5K1B, IL27RA, MARCKS, BRCA1, HIP1, DHRS2, SFTPC, NKG7, CEACAM5,
GBP1, CES1, AIM2, PELI1, MARF1, CEACAM6, SYNM, CHST2, PAK1, PCSK1, CLIC3, TAL1, KLHL23, IER2, LIG1, GRK5, CXCL5, PDE4B, GALNT12, SNHG14, GANAB, DNAJC7, UBXN7, RMND5A, NUDT9,
TMPRSS11E, COL4A6, LMNB1, SERPINB9, CALCA, CX3CL1, SORD, IGF2BP3, SRD5A1, LPCAT1, ACTC1, EEF1A2, CALCRL, EIF4G1, MPO, PCTP, TARP, PDIA3, ZNF266, TNIP1, KYNU, FERMT1, NPR3, TTC19, TNNC1,
CCDC47, NUCKS1, ATP10B, ABLIM1, ZBTB20, TCIM, DST, TARBP1, ECPAS, PNISR, CPS1, MYH10, CPOX, RRM2, APOBEC3A, FBP1, PGGHG, FAM120A, VCL, PPBP, FNBP1, B4GALT6, ACP2, SEC14L1, NBPF10,
FADD, KIF20A, ANXA6, HPGD, ZBTB38, RFC2, CBR4, SRSF11, VWF, RNF167, REEP1, KCNN4, ABCC3, LYST, TSHR, TPD52, ITK, SLC2A5, GYS1, L1CAM, SETD5, ZNF200, VIPR1, DONSON, RPN2,
HOPX, CHSY1, GLG1, PON3, ETNPPL, CD93, PRF1, TTN, NEFH, MCOLN1, RNF10, NR1I2, FAM169A, UBE2I, FUS, TRAF1, SRSF1, TSPAN8, TESC, SRRM2, AP2B1, SEMA4D, CNTRL, BLM, SCGB1A1,
LIPG, TUG1, MSX1, RAB15, JADE2, PLCG1, HTN1, NFIB, TBX3, HMGCS2, PLP1, HELLS, PCSK5, ACTB, RET, BCHE, GPD1L, PARN, NCBP1, BCAP31, SUB1, IRAK1, GPM6A, NCKAP1L, LY75,
GLUL, U2AF1, MSL1, FGR, RPS6KA1, TIA1, FRY, RHOB, CHEK2, AGTPBP1, ASCL1, PBX1, COL4A2, LOC730101, ACTMAP, SAT1, EIF5A, PROM1, ALG13, INPP4A, TENM1, SOX10, PRPF4, P2RX4, PIGG

Set: NLRC4
NLR family, CARD domain containing 4. This gene encodes a member of the caspase recruitment domain-containing NLR family. Family members play essential roles in innate immune response to a wide range of pathogenic organisms, tissue damage and other cellular stresses. Mutations in this gene result in autoinflammation with infantile enterocolitis. Alternative splicing results in multiple transcript variants. [provided by RefSeq, Oct 2014] (NCBI Entrez Gene Database, 58484)
Link: https://ncbi.nlm.nih.gov/gene/58484
